Set: Adagrasib_HepG2/C3A
Species: Homo sapiens
Database: Harmonizome dataset Tahoe Therapeutics Tahoe 100M Perturbation Atlas
Description: Adagrasib perturbation in HepG2/C3A cell line (Tahoe Therapeutics)
Set type: drug perturbation
Association: gene-drug perturbation associations by differential expression of gene following drug perturbation
Measurement: gene expression by RNA-seq

Increased expression (100):
AKAP12 DSPP HSP90AB1 TF SPTBN1 VEGFA RPS12 EIF3A TPT1 DDIT4 ERRFI1 RPL3 HSP90AA1 PEG3 RPS6 SERPINE1 RPS3 RPL4 PTTG1IP SRRM1 RPL11 AHSG HIVEP2 INSIG2 RPL37A
RPL13A HSP90B1 RPL26 EEF1A1 TNFAIP3 PLOD2 SDC4 HSPD1 EHBP1 PPP1R15A RPL7 APLP2 CP RPS17 SESTD1 RPL37 FMNL2 CPE RPL17-C18orf32 APOA2 IGF2BP2 PDIA6 RPLP0 GPX4 LYZ
AFDN HNRNPU LDHA RPL27 NEDD4L KIF5B DCBLD2 RSRC2 NPM1 KDM3A TRIM26 NEDD9 ATP1A4 RACK1 P4HA1 CRY1 RPS8 CSDE1 MYH9 NACA SFTPA2 PSME4 PAPOLA TNIP1 HSPA8
MACF1 RPS4Y1 NCKAP1 RPS6KA3 RNASET2 UACA ESYT2 OSBPL10 ACTR3 CHMP4B DNAJB1 ACSL5 TFPI KRT18 DST ASXL1 TPI1 BZW1 PTBP3 PLIN2 PPIG RPL12 HNRNPR RPL18 ACSL3

Decreased expression (100):
SERPINA1, IGF2, FN1, APOB, PLCB1, TIMP1, LRMDA, GPC6, GAPDH, LRRTM4, SERPINA3, IGFBP1, TNFSF14, SNTB1, LOC112694756, NKD1, EGR1, RERE, DNAH17, RPL35A, RPS27A, EPAS1, NDRG1, INTS6, VCL,
CEMIP2, AGAP1, MBD5, ACTN4, MAGI2, ASPH, FARP1, MALRD1, CRLS1, TRMT11, IQSEC1, UBC, DOCK4, ZBTB20, SMAD3, SVIL, DHRS3, POLR2A, PHLDA1, PTPRK, BMPR2, IMMP2L, TAS2R14, KDM4C, AGO2,
ZNF638, MBNL3, MAN1A1, SPSB1, RALGAPA2, IGF1R, FTH1, FAT1, GLG1, CHST15, SPDYA, RUNX1, MAML2, SHOC2, EIF4G3, CPEB4, RNF213, TIMP2, NPAS2, ATRN, PTCHD4, ATXN1, GBE1, PATJ, POTEF,
ACSL4, CTNNA1, PPARD, EXOC6B, ZNF207, JUN, SKIL, ATF7IP2, ATP11A, PDLIM5, PDIA3, ADARB1, SCD, HS2ST1, TMSB10, TGFBI, ZSWIM5, SP100, EXOC4, PTPRG, ITGB5, OSMR, GSE1, FAM135A, CMIP
